Gene list: papaverine-5769
Species: Homo sapiens
Database: Harmonizome dataset CMAP Signatures of Differentially Expressed Genes for Small Molecules
Set type: small molecule perturbation
Association: gene-small molecule associations by differential expression of gene following small molecule perturbation
Measurement: gene expression by microarray

Increased expression (99):
- PTPN21 (protein tyrosine phosphatase non-receptor type 21)
- COQ7 (coenzyme Q7, hydroxylase)
- HDAC11 (histone deacetylase 11)
- NSD3 (nuclear receptor binding SET domain protein 3)
- IGF1R (insulin like growth factor 1 receptor)
- IL11 (interleukin 11)
- DUSP1 (dual specificity phosphatase 1)
- TTC12 (tetratricopeptide repeat domain 12)
- HLA-DRB4 (major histocompatibility complex, class II, DR beta 4)
- MTRF1L (mitochondrial translation release factor 1 like)
- AFDN (afadin, adherens junction formation factor)
- ZNF529 (zinc finger protein 529)
- KLK2 (kallikrein related peptidase 2)
- GNRHR (gonadotropin releasing hormone receptor)
- ONECUT2 (one cut homeobox 2)
- MUC8 (mucin 8)
- KRT2 (keratin 2)
- CELA2A (chymotrypsin like elastase 2A)
- DOK2 (docking protein 2)
- RRN3P1 (RRN3 pseudogene 1)
- TCF15 (transcription factor 15)
- ALPK1 (alpha kinase 1)
- SLC12A4 (solute carrier family 12 member 4)
- FOXG1 (forkhead box G1)
- GPSM3 (G protein signaling modulator 3)
- ZNF550 (zinc finger protein 550)
- DHRS9 (dehydrogenase/reductase 9)
- MLLT10 (MLLT10 histone lysine methyltransferase DOT1L cofactor)
- PVT1 (Pvt1 oncogene)
- HS3ST2 (heparan sulfate-glucosamine 3-sulfotransferase 2)
- SLC22A14 (solute carrier family 22 member 14)
- SMPD2 (sphingomyelin phosphodiesterase 2)
- MAPT (microtubule associated protein tau)
- HOMER3 (homer scaffold protein 3)
- ARNT (aryl hydrocarbon receptor nuclear translocator)
- TNFRSF9 (TNF receptor superfamily member 9)
- TP53AIP1 (tumor protein p53 regulated apoptosis inducing protein 1)
- CBX8 (chromobox 8)
- PPIL2 (peptidylprolyl isomerase like 2)
- RCN3 (reticulocalbin 3)
- BTRC (beta-transducin repeat containing E3 ubiquitin protein ligase)
- CLMN (calmin)
- RAD23B (RAD23 nucleotide excision repair protein B)
- GGT1 (gamma-glutamyltransferase 1)
- ADGRB2 (adhesion G protein-coupled receptor B2)
- DZIP1 (DAZ interacting zinc finger protein 1)
- EDN1 (endothelin 1)
- SERHL2 (serine hydrolase like 2)
- RPS4Y1 (ribosomal protein S4 Y-linked 1)
- PKD1 (polycystin 1, transient receptor potential channel interacting)
- ZNF224 (zinc finger protein 224)
- CDC14B (cell division cycle 14B)
- ICOSLG (inducible T cell costimulator ligand)
- GPR85 (G protein-coupled receptor 85)
- MFAP3 (microfibril associated protein 3)
- PADI2 (peptidyl arginine deiminase 2)
- NEB (nebulin)
- IGHM (immunoglobulin heavy constant mu)
- STS (steroid sulfatase)
- HSPA6 (heat shock protein family A (Hsp70) member 6)
- MINK1 (misshapen like kinase 1)
- CDHR2 (cadherin related family member 2)
- TRD (T cell receptor delta locus)
- CLCN7 (Cl-/H+ antiporter 7)
- MBNL2 (muscleblind like splicing regulator 2)
- HLA-DOA (major histocompatibility complex, class II, DO alpha)
- SNAPC5 (small nuclear RNA activating complex polypeptide 5)
- HHAT (hedgehog acyltransferase)
- DACH1 (dachshund family transcription factor 1)
- CPPED1 (calcineurin like phosphoesterase domain containing 1)
- GK (glycerol kinase)
- SEC61A2 (SEC61 translocon subunit alpha 2)
- PPP2CB (protein phosphatase 2 catalytic subunit beta)
- VPS13C (vacuolar protein sorting 13 homolog C)
- RNF40 (ring finger protein 40)
- CLDN10 (claudin 10)
- SLC15A2 (solute carrier family 15 member 2)
- DDIT4 (DNA damage inducible transcript 4)
- MAPK8 (mitogen-activated protein kinase 8)
- MAPRE2 (microtubule associated protein RP/EB family member 2)
- GRK3 (G protein-coupled receptor kinase 3)
- ISG20 (interferon stimulated exonuclease gene 20)
- RIMS3 (regulating synaptic membrane exocytosis 3)
- TASL (TLR adaptor interacting with endolysosomal SLC15A4)
- FABP3 (fatty acid binding protein 3)
- TMF1 (TATA element modulatory factor 1)
- PRKCA (protein kinase C alpha)
- TP63 (tumor protein p63)
- RAB6A (RAB6A, member RAS oncogene family)
- COL6A1 (collagen type VI alpha 1 chain)
- RIF1 (replication timing regulatory factor 1)
- ING2 (inhibitor of growth family member 2)
- HIP1 (huntingtin interacting protein 1)
- NUDC (nuclear distribution C, dynein complex regulator)
- CD79B (CD79b molecule)
- ABCA1 (ATP binding cassette subfamily A member 1)
- MED25 (mediator complex subunit 25)
- UBE2I (ubiquitin conjugating enzyme E2 I)
- AKAP8L (A-kinase anchoring protein 8 like)

Decreased expression (99):
- ABI3BP (ABI family member 3 binding protein)
- ABL2 (ABL proto-oncogene 2, non-receptor tyrosine kinase)
- ABTB2 (ankyrin repeat and BTB domain containing 2)
- ADRB2 (adrenoceptor beta 2)
- ANKRD2 (ankyrin repeat domain 2)
- AOPEP (aminopeptidase O (putative))
- ARHGEF17 (Rho guanine nucleotide exchange factor 17)
- ASH1L (ASH1 like histone lysine methyltransferase)
- BAHCC1 (BAH domain and coiled-coil containing 1)
- BAP1 (BRCA1 associated deubiquitinase 1)
- BET1L (Bet1 golgi vesicular membrane trafficking protein like)
- BEX1 (brain expressed X-linked 1)
- C1RL (complement C1r subcomponent like)
- C3orf18 (chromosome 3 open reading frame 18)
- C9orf40 (chromosome 9 open reading frame 40)
- CCDC68 (coiled-coil domain containing 68)
- CCDC71 (coiled-coil domain containing 71)
- CCNO (cyclin O)
- CD82 (CD82 molecule)
- CES3 (carboxylesterase 3)
- CHRNA9 (cholinergic receptor nicotinic alpha 9 subunit)
- CISH (cytokine inducible SH2 containing protein)
- CLCA1 (chloride channel accessory 1)
- CYB5R2 (cytochrome b5 reductase 2)
- DDN (dendrin)
- DDX54 (DEAD-box helicase 54)
- DNAH17 (dynein axonemal heavy chain 17)
- DNAH7 (dynein axonemal heavy chain 7)
- DNAJA4 (DnaJ heat shock protein family (Hsp40) member A4)
- DNAL4 (dynein axonemal light chain 4)
- DRC9 (dynein regulatory complex subunit 9)
- EYA4 (EYA transcriptional coactivator and phosphatase 4)
- FMO4 (flavin containing dimethylaniline monoxygenase 4)
- FMOD (fibromodulin)
- FUZ (fuzzy planar cell polarity protein)
- GBX2 (gastrulation brain homeobox 2)
- GPATCH3 (G-patch domain containing 3)
- GRPR (gastrin releasing peptide receptor)
- H3C8 (H3 clustered histone 8)
- HDAC9 (histone deacetylase 9)
- HIRA (histone cell cycle regulator)
- HOXC11 (homeobox C11)
- HOXC8 (homeobox C8)
- HROB (homologous recombination factor with OB-fold)
- HSPA1L (heat shock protein family A (Hsp70) member 1 like)
- IFIT2 (interferon induced protein with tetratricopeptide repeats 2)
- IFNAR1 (interferon alpha and beta receptor subunit 1)
- IFT54 (intraflagellar transport 54)
- IL2 (interleukin 2)
- KIF20A (kinesin family member 20A)
- KRT15 (keratin 15)
- KRT9 (keratin 9)
- LOC257152
- LRFN3 (leucine rich repeat and fibronectin type III domain containing 3)
- LRP3 (LDL receptor related protein 3)
- LRRK1 (leucine rich repeat kinase 1)
- LYRM9 (LYR motif containing 9)
- MMP3 (matrix metallopeptidase 3)
- MUL1 (mitochondrial E3 ubiquitin protein ligase 1)
- MVP (major vault protein)
- NID2 (nidogen 2)
- NPFFR1 (neuropeptide FF receptor 1)
- NPM3 (nucleophosmin/nucleoplasmin 3)
- NR3C2 (nuclear receptor subfamily 3 group C member 2)
- P2RY6 (pyrimidinergic receptor P2Y6)
- PCOLCE (procollagen C-endopeptidase enhancer)
- PDE12 (phosphodiesterase 12)
- PHEX (phosphate regulating endopeptidase X-linked)
- PIK3R2 (phosphoinositide-3-kinase regulatory subunit 2)
- PLXNB3 (plexin B3)
- POLR1G (RNA polymerase I subunit G)
- POMT2 (protein O-mannosyltransferase 2)
- POU3F2 (POU class 3 homeobox 2)
- PRSS22 (serine protease 22)
- RANBP17 (RAN binding protein 17)
- RUSC2 (RUN and SH3 domain containing 2)
- SCARA3 (scavenger receptor class A member 3)
- SCG2 (secretogranin II)
- SCG5 (secretogranin V)
- SDC3 (syndecan 3)
- SLC46A3 (solute carrier family 46 member 3)
- SPEG (striated muscle enriched protein kinase)
- SPRYD7 (SPRY domain containing 7)
- SRD5A3 (steroid 5 alpha-reductase 3)
- SUGCT (succinyl-CoA:glutarate-CoA transferase)
- THRB (thyroid hormone receptor beta)
- TNFRSF14 (TNF receptor superfamily member 14)
- TNKS2 (tankyrase 2)
- TRABD (TraB domain containing)
- TRAF2 (TNF receptor associated factor 2)
- TTLL7 (tubulin tyrosine ligase like 7)
- TUBA3C (tubulin alpha 3c)
- UAP1L1 (UDP-N-acetylglucosamine pyrophosphorylase 1 like 1)
- UGT8 (UDP glycosyltransferase 8)
- VASH1 (vasohibin 1)
- WDR33 (WD repeat domain 33)
- YPEL1 (yippee like 1)
- ZNF205 (zinc finger protein 205)
- ZNF492 (zinc finger protein 492)
